Gene list: Genes Changed In HD Vs Control iPSCs After 100 D Of Differentiation GSE109534
Species: Homo sapiens
Database: Enrichr library HDSigDB Human 2021
Study: GSE109534
Set type: gene signatures collected for Huntington's disease research
Resource: https://www.hdinhd.org/

Genes (634):
ANKUB1, B2M, CRACDL, H2AC19, DRAM1, DDC, EDIL3, ZCCHC24, ME1, PLCXD3, DNAI3, KIF23, FAM162B, RNF113A, S100A16, NR4A2, TOMM40, KLHL41, KIAA0825, EXOSC5, SEMA5A, IMPDH2, GPC6, SLC22A15, EPPK1,
PROKR1, H2BC4, PI16, CAV1, CDH13, FAM135A, WNT5B, GRM1, ZNF280D, TRIM28, DCLK1, NEK2, KCNJ2, MT2A, PLD5, CEP152, NTRK2, HOXB5, EDNRA, FGF14, TACR1, PAF1, GREB1L, UBL3, TLR4,
RANBP3L, ITGB8, WWP1, DENR, SF3B2, TICRR, CDKN1A, MDC1, COL9A1, PCDHB16, ANGPTL2, CALN1, GDNF, SEC24C, HOXA10, TNFRSF10C, CTNNBL1, IAPP, ENTPD3, TMEM150A, XKR4, CD70, IRX3, SH3D19, KCNG2,
SMTN, TP53, MIMS2, DTHD1, LMX1B, EFNA5, CD248, COL14A1, KCNIP4, PARD6A, ZNF827, TEF, ELAVL2, ZIC3, HERC6, CCDC90B, LPAR6, PCDHB8, CDT1, CRYZ, CHRM3, SACK1D, COL12A1, VWC2, H4C3,
SCN4B, GPM6B, ALDH5A1, TMEFF2, HNMT, DDX11L8, SYNPO2, PRKACB, EMB, PCDHA2, INPP5D, CDH10, CCDC163, BAX, CYP1B1, KLHL13, MAML2, H2BC10, SPTSSB, H4C14, RHOQ, DHPS, SGPP2, CPEB2, VGLL3,
TOPBP1, GRIN3A, GBX2, NECTIN4, HECW2, TPX2, RSPH4A, NXT2, MCM7, H4C5, FOSL1, TSTD1, ESS2, SPSB3, BTG2, ZNF467, BST2, ULBP2, VSX2, FLRT3, NEBL, TFF3, CLK3, H2BC7, MCHR1,
RUMY1, HOXB6, OGFRL1, RUMY2, CEBPZOS, TMT1A, HAS2, RUMY4, CASD1, STK32A, EEF2KMT, PTGER3, MAB21L2, SYNC, ADSS2, KLHL1, TSPAN2, PGPEP1, RETREG1, ANO5, H2AC8, RPS6KA6, KAT2B, KIF22, CEP85,
ELMOD1, HS3ST5, HNRNPL, KHDRBS3, H4C13, ASAH1, PCSK9, IMPACT, FOXRED1, MDM2, BRPF1, TACC3, SLC24A1, SLC17A7, SAT1, FDPS, OGN, OSBPL3, PRPF3, SOX21-AS1, FA2H, DDX11, ACLY, ATP8B3, TAF5,
MEN1, KLC4, ENKUR, DUSP6, BRD8, RNF32, COXFA4L2, SAMD5, CISD1, GRIA4, NRG1, SART1, FOXA2, TRMT1, IFIT1B, DIO3OS, LGR5, GNG12, HHIP, GDF15, HOXC12, BBOX1, SYTL2, ACER2, HDGFL2,
TRPC1, SPATA18, ABCA1, H2AC18, DIO3, PCDHA3, ST8SIA1, ADAM32, FOXB1, HMX1, SNX14, EN1, ANGPT1, ZNF557, DPH6, PAPPA, KCNAB3, PPP1R1C, SLC17A6, PON2, KCNJ16, GREB1, H4C6, FOXP2, GADD45A,
ADAMTSL1, H4C1, NRP1, ODF2, HOXA5, LUZP2, PCDHB13, HJURP, SOX21, SLC16A6, GLIPR2, SEMA7A, H2BC5, GDF10, PTCHD4, CXXC1, MCF2, H4C4, SNTB1, FOXC1, TNN, H1-2, ACER3, APCDD1, AQP4,
TUT1, SPON1, HLA-DMA, PDE1C, KLF2, ELK1, ALG10B, PAMR1, PLP1, AEN, SLC7A11, SLC25A34, SLN, PCSK2, TSPAN6, IFIT2, CDK11B, PKIA, NACC2, ALYREF, RRM2B, ICOSLG, DZIP3, NEFL, FDFT1,
CRISPLD1, DTL, H2BC18, HS6ST3, PODN, ELK3, PRDM1, ABI3BP, ITGA1, IRAK1, CYTH2, ZIC1, GUCD1, ZBTB7C, ARHGAP31, DHCR24, FAS, THOP1, ABCG2, RACGAP1, PPAN-P2RY11, TFPI, SCRN3, FKBP4, NEURL2,
SCN9A, HSPA2, RAB27B, PSMC3IP, PLA2G3, EPS15, H3C14, AGT, GALNTL6, PARP9, APC, PELP1, ZIC4, GRHL3, CEP126, SIM2, PCSK1, APOBEC3D, PARP8, PER1, TTI2, CNOT12, KCTD1, EDNRB, PDE3A,
CLEC3B, HABP4, IFIT1, ORC6, EPDR1, H4C12, DAXX, PARP14, MYO19, RGS4, SQLE, DMAC2, ARHGAP42, PRRG1, GFRA1, DDX12P, H1-0, EFCC1, HOXA2, ESRRG, HINFP, CCL2, CHODL, TLL2, SF3A1,
SNX10, MAST4, NTNG1, ATP8B1, HOXD10, PCDH18, KDR, TMOD1, CDH20, H2AC4, KIF26B, CDH8, IGSF10, FAIM, SEMA6D, TULP3, SLC7A2, H3C13, SCN2A, NPY2R, KITLG, MCM2, ANK3, MT1X, TTC6,
ALDOC, NTN1, TTC34, ZPLD1, FST, PRR5L, HMGCS1, ZNF558, ZMAT3, ALDH1L1, CA12, RCN3, TC2N, HSPB8, ITPR2, TP53INP1, CYTL1, ULBP1, TEX9, AGFG1, TMEM190, NDUFAF8, FOXF2, STK17B, CHST9,
SLC44A3, ARHGEF6, CSRNP3, LGI3, KCNIP1, TAPT1, STX4, MOS, PCDHA1, CA10, SV2C, PES1, MYOM1, PIEZO2, ART3, AMIGO2, CDCA8, TIGAR, NOL6, NKX6-2, SMIM18, H2BC8, NEGR1, BUD13, TMEM65,
RAB31, LIF, UBE2S, CPQ, PGF, HOXB4, LRRK2, APOL6, RYR3, SOX14, ZNF790, LGALS1, ACAT2, TNFRSF10D, FAM86B1, GPR37L1, WDR62, ABCA8, ZNF780A, P2RY1, ZNF469, RFTN2, SAMD9L, SPARCL1, LRRN3,
RIPOR3, SPATA6, LRRC49, IQGAP3, COL8A1, H4C11, INPP1, APOBEC3G, H4C9, RBM27, PHLDA3, SUV39H1, TNFRSF10B, FGL2, GNG11, POSTN, CCN4, CNTNAP3, ULBP3, CTSO, H2BC21, MCC, BCAT1, S1PR3, CAV2,
RERG, LYRM2, CYB561D1, LRP2, ALG10, RFX4, PHYHIPL, H1-3, CA13, TENM2, NTRK1, PI15, HLA-DMB, PPAN, CDH23, SHH, ARHGEF4, PCDHA11, GPR155, TNFRSF10A, DPH2, H3C15, TRIM9, PTER, EVA1C,
PVT1, APOBEC3B, SUSD1, MCM5, NIPAL2, RPL8, LHX5, GRIK1, ECM2, EGR1, H4C2, CCNF, ILDR2, NCAPD3, FAM86B2, INKA2, CDK6, CPNE1, PCDHA9, NKX6-1, ARHGAP24, CDCA2, RNASEH2A, AMPD3, EBF2,
CADM2, CBLN2, WDR74, EDA2R, JAM2, DCHS2, FHIP1B, FDXR, H2AJ, ARHGAP18, SPINT1, PSMD3, SEMA3C, COL23A1, H2BC6, RTN4RL2, CCDC198, SLC5A7, RBPMS2, H4C8, PCDH17, FRMD4B, KIF2C, SF3A2, STIP1,
APOBEC3F, NCAM2, PDE8B, H4C16, PRC1, CRHBP, CDCA5, ENPP2, GPR137C, SESN1, IRX5, SCN1A, HOTAIRM1, KCTD4, HOXC6, FRZB, HES2, KMT5A, CALCRL, RUMY3, APOBEC3H, ALCAM, CAVIN2, LYPLAL1, DIPK1A,
CNTNAP3B, LHX1, TIMP4, NPAS3, HOXC9, CDK11A, H3C2, FGF1, CNTNAP3C, PSCA, CCDC9, GPS2, RRAGB, HOXA3, LUM, COBLL1, ASPN, HOXA4, BORCS7, DTX3L, DDX39A, NOVA1, RGCC, UBE2C, NOP9,
MVK, HOXB2, FSIP2, CYB561D2, H4C15, CDC20, RAB33A, CD109, FAXC
